Fumaric acid_HOP62
Homo sapiens, Harmonizome dataset Tahoe Therapeutics Tahoe 100M Perturbation Atlas

Fumaric acid perturbation in HOP62 cell line (Tahoe Therapeutics)

Set type: drug perturbation
Association: gene-drug perturbation associations by differential expression of gene following drug perturbation
Measurement: gene expression by RNA-seq

Increased expression (100):
SERPINE1, UACA, MAP4K4, TMSB10, MSN, ELL2, PTMA, RRM2, TOP2A, CLIC4, VCL, MYH9, PLAUR, PTPN12, CENPF, CALM1, JARID2, YWHAZ, VASP, TNIP1, SEPTIN9, SPARC, PITPNC1, TPI1, CTNNA1,
EGR1, ACTR3, PCBP2, UBA6, NGLY1, MEF2A, ADAM17, RTN4, NFKBIZ, NAMPT, VMP1, SP3, TEAD1, CAPRIN2, KLF7, CLEC1B, STC1, TPX2, PRELID2, ERRFI1, PTPN14, AXL, HNRNPA1, IQGAP3, DNAJB6,
S100A6, SPRED1, ATP13A3, TUBB6, FOSL1, UBR5, NUP58, ARPC2, EIF5, NR1D2, HPCAL1, SET, USP3, ITGAV, RAI1, ANLN, ACTN1, IRS2, MCL1, RPL3, PPARD, NONO, CHD1L, CKAP2L, AMPD3,
KPNA4, CDCP1, HIVEP3, FLNB, TPM3, CAP1, HNRNPA2B1, TOP1, CD82, NPM1, CEMIP, DOT1L, KIF18B, PTBP3, SPAG5, MLEC, RNF220, RASSF8, UAP1, PFN1, YWHAG, LUZP1, PLS3, RCOR1, SH2B3

Decreased expression (100):
GAPDH, FN1, HSP90B1, IGF2, HSPA5, HMGA2, TPT1, COL5A1, CXCL8, NDRG1, CD44, COL6A1, ANXA2, RPLP1, EXT1, CANX, LOX, CDH13, LAMB3, TRIO, CCND1, RAI14, AHNAK, RPS6, KCNMA1,
TM4SF1, P4HA1, ABL2, FTL, P4HB, PFKFB4, RPS8, ACTG1, ANKRD28, HDLBP, CAVIN1, TAS2R14, PTK2, MAML3, GOLGB1, GOLGA4, FTH1, RBMS3, GRB10, GLIS3, ITPR1, RPL12, RPL35A, RPL19, RPL8,
RPL34, MMP12, P4HA2, MORF4L2, EGFR, RPS24, COL4A2, RPS13, GLG1, MTDH, ASH1L, IER3, SEC31A, RUNX1, BACE2, SLC25A37, SQSTM1, SEC24D, FMN1, AFF3, JMJD1C, MAP4, HERC4, PTPRM, SIPA1L1,
BCAT1, ZBTB20, FBXL2, EMP1, SLC25A36, DTNA, GNAS, KDM5B, GNB1, VEGFA, RPS27A, NAV1, RAB1A, BPTF, ERO1A, BTG1, SUPT3H, MKLN1, TTC3, IARS1, FLNA, NF1, BICD1, HMGA1, ARHGAP22
